Gene set: GPR151 ALARIN
Species: Homo sapiens
Database: Enrichr library LINCS L1000 Chem Pert Consensus Sigs
Set type: genes differentially expressed after treatment with a drug or compound
Resource: https://maayanlab.cloud/sigcom-lincs/#/Download

Up-regulated or higher (245):
ACAT2, ACTG2, ACTN1, ADA2, ADH1B, AGR2, AK4, AKAP8L, AMIGO2, ANO10, AP1M2, AP2B1, AQP9, ARHGAP29, ARMCX1, ATP2A3, ATP6V1H, ATP7A, ATP9A, BAG3, BASP1, BEX4, C1QA, C1QB, C4BPA,
CA2, CAMK2N1, CCND2, CCR1, CD200, CD209, CD44, CD55, CD93, CDC20, CDH1, CDV3, CES1, CGA, CHI3L1, CHST1, CHST15, CHST2, COL2A1, COLEC12, CORO1C, CPE, CPNE1, CPS1, CPVL,
CRISP3, CSRP1, CTNNB1, CTSH, CXCL2, CYBB, DAPK1, DCLK1, DKK3, DLK1, DNAJA3, DNAJB6, DNM1L, DNMT3B, DRAM1, EDNRA, EGFR, EIF2S2, EIF5A, ELL2, ENO2, EPCAM, ETS2, ETV1, EXOC5,
F5, FAP, FGFR4, FLNB, G0S2, GAB2, GAL, GAS2, GASK1B, GATA3, GDF3, GFPT1, GJA1, GLUL, GNB2, GOLGA4, GPNMB, GPRC5B, GPX3, GREM1, GSTT1, GUCY1A1, HACD3, HDGFL3, HIGD1A,
HLA-DMB, HOPX, HOXB2, HSD11B1, HSPB8, IDH2, IFI6, IFITM1, IFRD2, IGFBP1, IMPDH2, INAVA, IPO7, IRAK1, IRS1, IRS2, KAT6A, KDELR1, KDM5A, KRT18, KRT23, KRT8, LAGE3, LAPTM5, LDOC1,
LGR5, LMO3, LOXL2, LSM7, LYPD1, LYPLA1, MAFB, MAGEA3, MAGEA6, MAN2A1, MCM4, MFAP3L, MGAT4B, MGLL, MLPH, MMD, MPDZ, MRPL15, MSMO1, MTUS1, MYH10, MYOF, MZB1, NADK, NANOG,
NPY, NR1D2, NSMAF, NUDT9, OAS3, OSBPL11, PCNA, PDLIM3, PEA15, PERP, PFKL, PIK3R1, PLA1A, PLEKHM1, PLIN2, PLPP3, PLS1, PODXL, POLE2, POLR2E, POU2AF1, POU5F1B, PPP1R14B, PPP1R3C, PRDX1,
PRR7, PSMD2, PTPRK, PXDN, QPCT, QPRT, RAB15, RAB25, RAB3B, RAB5IF, RAP2A, RBM47, RGS5, RPN2, RPS5, RRP12, RRS1, RYBP, SCAND1, SCD, SCG5, SCRN1, SDC1, SDC4, SFTPA2,
SFTPB, SH2B2, SH3GLB2, SLC25A13, SLC25A6, SLC37A4, SLC7A8, SLCO4A1, SOX9, SPINK1, SRC, ST6GAL1, STAP2, SYNJ2, TAGLN2, TBXAS1, TCEA1, TFF1, TFPI2, TMC5, TMEM160, TMEM230, TMEM259, TMSB15A, TMT1A,
TNIK, TOX3, TPD52, TRAM1, TSPAN8, TUBA1A, UBE2G2, UBE2H, UBE2J1, UBL3, UFM1, UTP14A, VNN1, VPS37B, VPS51, WNT5A, WSB1, ZBTB38, ZC2HC1A, ZNF91

Down-regulated or lower (244):
EDNRB, ARHGEF40, S100B, TXNDC9, EGR3, CXCL11, CD63, NOTCH2, IGFBP6, NDRG1, CKS1B, TCIM, CRIP2, ECPAS, GZMB, ARHGEF3, SERPINF1, CKS2, SOSTDC1, CCL5, JAG1, TENT5A, PARM1, OLFML2A, ALDH1A1,
ANXA2, TPM2, ENPP4, TNFAIP6, PLSCR4, THBD, WFDC1, BTN3A3, ASNS, KRT13, NEFH, CFB, APOD, CDH2, PTGS2, PTH2R, CXCL1, MS4A3, SUPV3L1, CXCL6, LMAN2L, PIGB, CTBP2, SCGB2A1, ISG20,
SPRR3, MUC4, GLB1L2, FYB1, S100A7, SLC1A1, NQO2, ZNF189, CST7, SYNPO, SLC75A1, FABP7, IL27RA, TMEM268, ZNF544, S100A8, ADGRG6, GPR87, SERPINB6, HSPA12A, DRC9, GNE, MATN2, ADD3, PANX1,
RGL2, VAMP1, KRT17, CD58, EDN3, GPM6B, PRF1, CRABP1, FOXC1, TPSB2, DHRS9, AHNAK, AZU1, SVIL, KRT5, CRAT, LXN, MXI1, IARS2, RFX5, IL1R2, CIAPIN1, AKAP8, CCN3, DAXX,
DSG3, NAT1, SLC6A8, CLIC5, PCOLCE2, GSDMB, MERTK, STK38, ADGRL2, PLAUR, ELP1, APMAP, LIPT1, PARP8, GALNT3, GOLGA8H, PI3, UXS1, TCN1, NR4A2, HSPA2, S100A9, CCNB1, GLCE, OASL,
MELK, RCN1, LTB, CTSW, PSAT1, TRH, PRPH, IL11RA, CEMIP, PTGER4, TP63, BMP7, LAMP3, PDGFD, ANXA1, SERPINB1, TRIM38, APOBEC3B, TOR1AIP1, SERPINA3, RXYLT1, POU4F1, HGF, PTGDS, KRT6A,
CALB1, B4GALT5, LRRC19, KRT14, RAD23B, PRTN3, SERPINB4, BRD2, GOLGA8A, PGAP3, TNFSF10, IL18, PDZK1IP1, CEBPG, CRIP1, PPIC, SCGB1D2, CHEK2, CYP26B1, TKTL1, PENK, AGL, SPRR2B, KRT15, CASP7,
RNASE2, AIM2, CLCA4, TPSAB1, CHAC1, GSTK1, ABCA8, SQOR, IL32, LRRN3, MED24, TAP1, DHRS7, TAC1, ELANE, MAMLD1, RND3, SPRR1B, NDFIP1, PFKFB3, EGR1, SLC15A2, PRPF4, POLE3, NSDHL,
NMRK1, GRHPR, CSTA, DCLRE1C, RBM15, ECHDC2, AQP3, LAPTM4A, PLAT, NAB1, MCOLN1, SLC27A2, CXCL8, ACE2, EDEM1, SATB2, CXCL14, MPO, FBLN5, GOLM1, JAK2, PRAME, HAT1, ERBB2, SLPI,
SEMA4C, FZD7, MRPL13, GCA, TDRD7, MAD2L1, KBTBD11, MT1X, ASS1, CFD, CXCL13, FASTKD5, EYA2, SLC39A14, HOXC6, SLC16A4, KIAA0753, S100A2, SLC20A1
